Organism: Homo sapiens
Source: Enrichr library Diabetes Perturbations GEO 2022
Set type: genes differentially expressed in disease samples or models against controls
Resource: https://appyters.maayanlab.cloud/#/Gene_Expression_T2D_Signatures

Down-regulated or lower (131):
- ABCC9 (ATP binding cassette subfamily C member 9)
- ADM5 (adrenomedullin 5 (putative))
- APOA2 (apolipoprotein A2)
- APOH (apolipoprotein H)
- ARMC10 (armadillo repeat containing 10)
- ATP1B4 (ATPase Na+/K+ transporting family member beta 4)
- ATP4A (ATPase H+/K+ transporting subunit alpha)
- ATXN7L2 (ataxin 7 like 2)
- AZU1 (azurocidin 1)
- CCL3L3 (C-C motif chemokine ligand 3 like 3)
- CCT6B (chaperonin containing TCP1 subunit 6B)
- CD24 (CD24 molecule)
- CD40LG (CD40 ligand)
- CDK5R1 (cyclin dependent kinase 5 regulatory subunit 1)
- CDY1 (chromodomain Y-linked 1)
- CDY2A (chromodomain Y-linked 2A)
- CFHR1 (complement factor H related 1)
- CHST7 (carbohydrate sulfotransferase 7)
- COL6A5 (collagen type VI alpha 5 chain)
- CPLX2 (complexin 2)
- CPNE6 (copine 6)
- CTAGE4 (CTAGE family member 4)
- CWH43 (cell wall biogenesis 43 C-terminal homolog)
- DAZ1 (deleted in azoospermia 1)
- DDX3Y (DEAD-box helicase 3 Y-linked)
- DIRAS2 (DIRAS family GTPase 2)
- DMBX1 (diencephalon/mesencephalon homeobox 1)
- DRGX (dorsal root ganglia homeobox)
- DSG4 (desmoglein 4)
- EBPL (EBP like)
- EMC10 (ER membrane protein complex subunit 10)
- EPGN (epithelial mitogen)
- FAM186B (family with sequence similarity 186 member B)
- FRG2 (FSHD region gene 2)
- FSTL5 (follistatin like 5)
- GNB3 (G protein subunit beta 3)
- GPA33 (glycoprotein A33)
- GPR158 (G protein-coupled receptor 158)
- GRIA2 (glutamate ionotropic receptor AMPA type subunit 2)
- HBA1 (hemoglobin subunit alpha 1)
- HBA2 (hemoglobin subunit alpha 2)
- HBB (hemoglobin subunit beta)
- HOXC10 (homeobox C10)
- HSFY2 (heat shock transcription factor Y-linked 2)
- IRAK2 (interleukin 1 receptor associated kinase 2)
- KDM5D (lysine demethylase 5D)
- KIAA1328 (KIAA1328)
- KRTAP17-1 (keratin associated protein 17-1)
- KRTAP5-1 (keratin associated protein 5-1)
- KRTAP6-3 (keratin associated protein 6-3)
- L2HGDH (L-2-hydroxyglutarate dehydrogenase)
- LAMC3 (laminin subunit gamma 3)
- LZTFL1 (leucine zipper transcription factor like 1)
- MLNR (motilin receptor)
- MOGAT2 (monoacylglycerol O-acyltransferase 2)
- MORC4 (MORC family CW-type zinc finger 4)
- MUC2 (mucin 2, oligomeric mucus/gel-forming)
- MZB1 (marginal zone B and B1 cell specific protein)
- NEFL (neurofilament light chain)
- NEFM (neurofilament medium chain)
- NPIPA2 (nuclear pore complex interacting protein family member A2)
- NPIPB3 (nuclear pore complex interacting protein family member B3)
- NUTM2A (NUT family member 2A)
- NUTM2B (NUT family member 2B)
- NUTM2G (NUT family member 2G)
- NWD2 (NACHT and WD repeat domain containing 2)
- OLIG3 (oligodendrocyte transcription factor 3)
- OR10K2 (olfactory receptor family 10 subfamily K member 2)
- OR13C9 (olfactory receptor family 13 subfamily C member 9)
- OR1E2 (olfactory receptor family 1 subfamily E member 2)
- OR4A47 (olfactory receptor family 4 subfamily A member 47)
- OR4F17 (olfactory receptor family 4 subfamily F member 17)
- OR4K2 (olfactory receptor family 4 subfamily K member 2)
- OR4N5 (olfactory receptor family 4 subfamily N member 5)
- OR4Q3 (olfactory receptor family 4 subfamily Q member 3)
- OR51A2 (olfactory receptor family 51 subfamily A member 2)
- OR52R1 (olfactory receptor family 52 subfamily R member 1)
- OR5AR1 (olfactory receptor family 5 subfamily AR member 1)
- OR5P3 (olfactory receptor family 5 subfamily P member 3)
- OR8U1 (olfactory receptor family 8 subfamily U member 1)
- ORC4 (origin recognition complex subunit 4)
- OSR1 (odd-skipped related transcription factor 1)
- P2RY2 (purinergic receptor P2Y2)
- PGF (placental growth factor)
- PIDD1 (p53-induced death domain protein 1)
- PITX2 (paired like homeodomain 2)
- PLGLB2 (plasminogen like B2)
- PNPLA7 (patatin like domain 7, lysophospholipase)
- PPAN-P2RY11 (PPAN-P2RY11 readthrough)
- PPIAL4E (peptidylprolyl isomerase A like 4E)
- PRAMEF14 (PRAME family member 14)
- RAB26 (RAB26, member RAS oncogene family)
- RASD1 (ras related dexamethasone induced 1)
- RFPL4A (ret finger protein like 4A)
- RGS8 (regulator of G protein signaling 8)
- RHBDD3 (rhomboid domain containing 3)
- RPS4Y1 (ribosomal protein S4 Y-linked 1)
- RPTN (repetin)
- SLC22A14 (solute carrier family 22 member 14)
- SLC22A8 (solute carrier family 22 member 8)
- SLC5A7 (solute carrier family 5 member 7)
- SLC6A3 (solute carrier family 6 member 3)
- SLC8A2 (solute carrier family 8 member A2)
- SLC9A4 (solute carrier family 9 member A4)
- SPDYE6 (speedy/RINGO cell cycle regulator family member E6)
- SRD5A2 (steroid 5 alpha-reductase 2)
- TBC1D3B (TBC1 domain family member 3B)
- TEDDM1 (transmembrane epididymal protein 1)
- TMEM179 (transmembrane protein 179)
- TMIGD2 (transmembrane and immunoglobulin domain containing 2)
- TMPRSS9 (transmembrane serine protease 9)
- TMSB4Y (thymosin beta 4 Y-linked)
- TNFRSF17 (TNF receptor superfamily member 17)
- TREML2 (triggering receptor expressed on myeloid cells like 2)
- TRIM31 (tripartite motif containing 31)
- TRIM49C (tripartite motif containing 49C)
- TSPY10 (testis specific protein Y-linked 10)
- TSPY3 (testis specific protein Y-linked 3)
- TSPY4 (testis specific protein Y-linked 4)
- TXNDC8 (thioredoxin domain containing 8)
- USH1G (USH1 protein network component sans)
- USP9Y (ubiquitin specific peptidase 9 Y-linked)
- UTY (ubiquitously transcribed tetratricopeptide repeat containing, Y-linked)
- VN1R3 (vomeronasal 1 receptor 3)
- VSTM5 (V-set and transmembrane domain containing 5)
- WFDC8 (WAP four-disulfide core domain 8)
- WSCD1 (WSC domain sialate O sulfotransferase 1)
- XAGE5 (X antigen family member 5)
- YBX2 (Y-box binding protein 2)
- ZBTB16 (zinc finger and BTB domain containing 16)
- ZFY (zinc finger protein Y-linked)

Gene list: GSE138252 AtrialFib Hs RightAtrium
Study: GSE138252
